Set: Hydroxyurea_HS-578T
Species: Homo sapiens
Database: Harmonizome dataset Tahoe Therapeutics Tahoe 100M Perturbation Atlas
Description: Hydroxyurea perturbation in HS-578T cell line (Tahoe Therapeutics)
Set type: drug perturbation
Association: gene-drug perturbation associations by differential expression of gene following drug perturbation
Measurement: gene expression by RNA-seq

Increased expression (100):
FN1, CXCL8, ATP13A3, SERPINE1, CD44, SPARC, FNDC3B, NAMPT, ITGA2, STC1, KLF7, TM4SF1, PLOD2, ELL2, MTSS1, TRIO, POSTN, ARRDC3, SMAD3, COL1A2, HIF1A, YWHAZ, HAS2, NR3C1, LTBP1,
SPAG9, PTK2, ZNF292, DPYSL3, LDHA, HYCC1, ALCAM, ERRFI1, CADM1, RIPK2, IL6ST, NFKBIZ, TNFRSF10B, LOXL2, HSP90AB1, ITGB1, USP3, NRIP1, PTGS2, ICAM1, ZFAND3, ADAM17, KDM7A, TOP2A, RICTOR,
SOD2, GOLT1B, ARHGAP29, DLG1, ANTXR2, BZW1, TFPI, GOLGA4, ANXA2, RERE, SNX9, EDIL3, INHBA, STAT1, AGFG1, AP3B1, ENO1, TNIP1, VCAN, P4HA2, BHLHE40, HIPK2, GAPDH, YWHAQ, PPP2R2A,
ITCH, PTBP2, PDE10A, MED13L, FAT1, SLC39A14, TMEM39A, MRTFA, P4HA1, OSMR, SQLE, ELOVL5, NFE2L1, ESYT2, MAP4K4, SPTBN1, SCARB2, SLC7A2, RNF145, PHC3, ACTR2, DCTN4, SLC20A1, WDPCP, DPYD

Decreased expression (100):
- COL1A1 (collagen type I alpha 1 chain)
- CDH13 (cadherin 13)
- TMSB10 (thymosin beta 10)
- NDRG1 (N-myc downstream regulated 1)
- IGFBP3 (insulin like growth factor binding protein 3)
- COL5A1 (collagen type V alpha 1 chain)
- MT2A (metallothionein 2A)
- KCNMA1 (potassium calcium-activated channel subfamily M alpha 1)
- VIM (vimentin)
- AHNAK (AHNAK nucleoprotein)
- COL7A1 (collagen type VII alpha 1 chain)
- COL6A3 (collagen type VI alpha 3 chain)
- COL6A1 (collagen type VI alpha 1 chain)
- FBN1 (fibrillin 1)
- PTMA (prothymosin alpha)
- RRBP1 (ribosome binding protein 1)
- PSD3 (pleckstrin and Sec7 domain containing 3)
- GOLGB1 (golgin B1)
- CALR (calreticulin)
- FTL (ferritin light chain)
- ZSWIM6 (zinc finger SWIM-type containing 6)
- ACTG1 (actin gamma 1)
- COL6A2 (collagen type VI alpha 2 chain)
- SQSTM1 (sequestosome 1)
- IER3 (immediate early response 3)
- SEMA5A (semaphorin 5A)
- IARS1 (isoleucyl-tRNA synthetase 1)
- GARS1 (glycyl-tRNA synthetase 1)
- ITPR1 (inositol 1,4,5-trisphosphate receptor type 1)
- HDAC9 (histone deacetylase 9)
- ABI3BP (ABI family member 3 binding protein)
- PLCB1 (phospholipase C beta 1)
- RPL35A (ribosomal protein L35a)
- RABGEF1 (RAB guanine nucleotide exchange factor 1)
- RPS8 (ribosomal protein S8)
- PLEC (plectin)
- PDIA5 (protein disulfide isomerase family A member 5)
- PDLIM5 (PDZ and LIM domain 5)
- TBC1D22A (TBC1 domain family member 22A)
- PFKFB4 (6-phosphofructo-2-kinase/fructose-2,6-biphosphatase 4)
- STC2 (stanniocalcin 2)
- GNB1 (G protein subunit beta 1)
- LMNA (lamin A/C)
- SPDYA (speedy/RINGO cell cycle regulator family member A)
- RPLP2 (ribosomal protein lateral stalk subunit P2)
- SLC24A3 (solute carrier family 24 member 3)
- ATF4 (activating transcription factor 4)
- MYH9 (myosin heavy chain 9)
- MARCKS (myristoylated alanine rich protein kinase C substrate)
- ASPH (aspartate beta-hydroxylase)
- ADAMTS6 (ADAM metallopeptidase with thrombospondin type 1 motif 6)
- GLIS3 (GLIS family zinc finger 3)
- VCL (vinculin)
- RPS6 (ribosomal protein S6)
- NABP1 (nucleic acid binding protein 1)
- TRPS1 (transcriptional repressor GATA binding 1)
- PTPRG (protein tyrosine phosphatase receptor type G)
- RPL31 (ribosomal protein L31)
- INTS6 (integrator complex subunit 6)
- ABL2 (ABL proto-oncogene 2, non-receptor tyrosine kinase)
- TPT1 (tumor protein, translationally-controlled 1)
- EGR1 (early growth response 1)
- RPL28 (ribosomal protein L28)
- CANX (calnexin)
- SP100 (SP100 nuclear body protein)
- GFPT1 (glutamine--fructose-6-phosphate transaminase 1)
- RPS19 (ribosomal protein S19)
- AGAP1 (ArfGAP with GTPase domain, ankyrin repeat and PH domain 1)
- DST (dystonin)
- TTC3 (tetratricopeptide repeat domain 3)
- HYOU1 (hypoxia up-regulated 1)
- ENO2 (enolase 2)
- NCOR2 (nuclear receptor corepressor 2)
- NEK10 (NIMA related kinase 10)
- HSP90B1 (heat shock protein 90 beta family member 1)
- GBE1 (1,4-alpha-glucan branching enzyme 1)
- ANKRD11 (ankyrin repeat domain 11)
- PRKCA (protein kinase C alpha)
- TIMP3 (TIMP metallopeptidase inhibitor 3)
- ATXN1 (ataxin 1)
- ZC3HAV1 (zinc finger CCCH-type containing, antiviral 1)
- DGKI (diacylglycerol kinase iota)
- RPS3 (ribosomal protein S3)
- RALY (RALY heterogeneous nuclear ribonucleoprotein)
- TGFB1 (transforming growth factor beta 1)
- KDM4B (lysine demethylase 4B)
- EPHB1 (EPH receptor B1)
- SORBS2 (sorbin and SH3 domain containing 2)
- COL8A1 (collagen type VIII alpha 1 chain)
- MTDH (metadherin)
- TENM3 (teneurin transmembrane protein 3)
- SRRM2 (serine/arginine repetitive matrix 2)
- UBE2E2 (ubiquitin conjugating enzyme E2 E2)
- WSB1 (WD repeat and SOCS box containing 1)
- RPS17 (ribosomal protein S17)
- MACF1 (microtubule actin crosslinking factor 1)
- LGALS1 (galectin 1)
- HNRNPH1 (heterogeneous nuclear ribonucleoprotein H1)
- SLC38A2 (solute carrier family 38 member 2)
- RPS29 (ribosomal protein S29)
